Organism: Homo sapiens
Source: Harmonizome dataset NIBR DRUG-seq U2OS MoA Box Gene Expression Profiles
Set type: drug perturbation
Association: gene-drug perturbation associations by differential expression of gene following drug perturbation
Measurement: gene expression by RNA-seq

Increased expression (402):
CYP4F2, MT1X, MT2A, MT1E, GNG5, ASMTL, RPS18, HBA2, ID1, STMN4, ATP6V0B, RPL28, CKB, CSF3, UBB, ISG15, CTSB, SDC4, PIKFYVE, RPL18, RPS28, RPS5, HSPA1A, DHRS2, PHLDA2,
ALDH7A1, GSN, KIAA0319, PLCD1, THEM6, KCNQ2, UBXN1, GRN, CARD19, TNFSF9, CAMKV, VGF, TUBB4B, MSRB1, TMPRSS9, TRMT112, TMEM205, RPL18A, COX4I1, PNPLA2, REEP6, CDC20, MYL2, SCRT1, POLR2L,
MICA, HPCAL1, MAP2K3, IFI30, NOSIP, EIF3F, SLC25A21, TIMP1, FHOD1, FSCN1, GABRD, HLA-A, AREG, CLU, JPT1, CCND3, HDAC5, USH1C, ARC, GPX4, SQSTM1, BLVRB, CIB1, COX6A1, SNRPD2,
MAPK8IP2, TTC9B, GNB1L, NR4A3, CHGA, RPS15, PCSK1N, RHOF, DNAH3, CCDC85B, SREBF1, VKORC1, FAM89B, NCAM1, CDC37, CITED2, RHBDD2, LRWD1, CRLF1, PMM1, LGALS1, IL18, AVPI1, SH3GL3, ATP5F1D,
ROGDI, TUBB2A, CSRP1, LSR, DUSP2, CARHSP1, LMNA, SYP, CST3, MAPT, PTPN1, C11orf86, SLX1B, UPP1, HLA-B, DYNLL2, CYP4F3, METRN, PPM1G, RNASEH2A, RPL8, PCDH1, MFGE8, TCAF2, CCS,
DCXR, SYN1, COL26A1, RPS9, ELOB, S100A6, PITPNM1, DAD1, GPS2, SFTPA2, TPRN, HLA-E, CMTM6, RHPN1, NEFH, JUND, CRIP2, EGFL7, DNAJB1, FXYD7, PPIB, ITM2C, RUNDC3A, TUBB2B, STX10,
RIMKLA, SPSB3, EPAS1, VIM, FTCD, CRTAC1, ID3, HAP1, TACC1, PLEKHF1, ATP6V0D1, PPP1R1A, EIF4A3, NFKBIE, TAC4, UBE2QL1, PLK3, HES7, PRDX1, MAP1LC3B2, IRAK2, SMAD6, ANKRD13D, CHGB, B3GAT3,
SLC48A1, UBE2S, BCL2L12, IGSF8, FGFR1, ZNRD2, MAX, SYNGR2, EPHB3, TCN2, OAZ1, CBR1, ZNF280A, EHBP1L1, ANTKMT, C19orf81, EGR4, CRYM, ETV7, SLC1A6, MMP10, PEX16, RPS27, MT1F, RPS16,
RPS3, PAFAH1B3, COX6B1, SELENOP, KLC3, SLC2A3, MFSD2B, SYT5, NPTXR, TPPP, CDK5R2, CDPF1, TGM2, SRXN1, IMPDH2, IDH2, ACOT7, ETV5, EEF1D, EFNA3, TMEM177, PIM3, LYST, TCEAL7, A1BG,
MPV17L2, TRAPPC6A, RPS2, RPL36, PREX1, HBA1, GIT1, GDF11, GIPC1, CHST8, RPL32, MAP1LC3B, MRNIP, TEX19, PRADC1, CYTH4, MT1G, IFI6, CAPN5, OBSL1, APLP1, NPDC1, HMGA1, AMDHD2, IRGM,
ZCCHC17, PPM1J, IER2, SPATA2L, GOLGA7B, SLC30A3, NOP53, NR4A2, SLC2A6, ST6GALNAC4, UBALD2, PRKD2, RNF114, APEH, RNF145, A2M, CYSTM1, BEX2, ZCCHC24, SIRT2, ARL4D, GDF15, MRPL36, SSBP3, EVI5L,
SUPT5H, C1orf54, HID1, SNCB, SERP1, FOXO1, CHD4, LY6E, TDRD7, ABLIM2, CTSD, ETNK2, SF3B6, BOP1, CAMK2N2, MOB2, ZNHIT1, SSR4, RNPEP, NES, PLIN3, SELENOO, HTRA1, RNF31, GM2A,
PRAF2, KLF16, METRNL, RASA4B, SERTAD1, RPL37A, BAIAP2, MKNK2, CADM3, HPCAL4, ID4, TIGD3, SNX8, RNF24, CALM1, GALK1, MCL1, NAA10, LGALS3, PROC, CBX4, ARFGAP1, RPS6KA1, INF2, UBTD1,
FOS, KCNG1, CCN2, MOGAT1, ARHGAP9, SH2D3C, ECI2, WHRN, RPS19, DHDH, NR0B1, SLC16A3, TMEM132A, APLP2, PI4K2A, SDHAF1, CIAO2B, PSMB9, UBE2L6, FRMD8, PLOD1, RTN2, CREG1, DISP3, SH3GL2,
PGM2L1, TMEM59L, CXXC1, RAB31, CCNE1, MAP1S, DUSP5, HSP90AA1, PPY, CHCHD7, SPRR2A, DCTN3, RNF126, VASN, KATNB1, OPTN, SBSN, CLIP3, CYP1A1, CCDC184, DNAI1, ATP5MC3, MAN1C1, CARMIL2, HOOK2,
NGFR, SLC6A3, MVB12A, TENT5C, PPP1R12C, GPAA1, MARK4, KREMEN2, CDK2AP2, ABTB1, KLRC3, TMOD1, TMEM256, HMOX2, TSEN54, SHFL, NDUFB10, FLYWCH1, NR4A1, RPL23, ITPKA, ILF2, PPP1R9B, SNX22, DNAAF3,
CDR2L, IFITM3

Decreased expression (792):
CLPTM1L, AP1M2, NNMT, TRIP6, TPM1, SERPINH1, HDGF, PDLIM1, DTYMK, KRT80, ANXA8L1, TRPM2, KRT75, FRMD6, CMTM3, PHF19, NUPR1, TUBB, TXNRD2, CRYAB, PDLIM2, TUBA1B, AMIGO2, FOXS1, PCLO,
KRT81, EDN2, TGFBI, KCNN4, BIRC5, ANXA2, S100A2, PSMB5, HSPB1, HIGD2A, TYMS, SPAG7, SUN3, MICALL1, RCN1, SMARCB1, NDUFAF8, TAGLN, NF2, REXO2, LSM7, SEPHS1, SYDE1, HCFC1, SYNPO,
TGFB1I1, RBP1, HRNR, SLC12A7, TMSB4X, GPC1, PCBD1, UQCC2, MTHFD1L, ADI1, CENPM, MRPS7, AXL, IFRD2, C1orf53, SUMO2, PSMB6, PARVA, CSDE1, TNNI3, HPS4, USP5, PEF1, NT5C, BMPR2,
HNRNPDL, TFDP1, MAGEC1, CDC42EP3, LOXL4, HAX1, CTSC, RBM3, MAB21L4, C1orf198, ANP32B, C19orf33, SLC2A4RG, FHL2, PMF1-BGLAP, MMP24, COMMD4, KRT17, WNT5B, EDIL3, CAPN2, APEX1, CHCHD5, TOMM22, UNKL,
MRPL14, PEA15, SMG9, RHNO1, USP22, UNC13D, SIRPA, RAB15, NCS1, MCM5, PCBP1, OCIAD1, RAN, S100A10, FSTL1, CXCL14, KCTD15, ACKR3, CUL4A, TNRC18, PDLIM7, CSE1L, PFDN1, PHLDB1, GNAS,
UBTF, RAB32, IRAK1, CCDC9B, BLOC1S6, MMP14, CHRAC1, LYPD1, SNRPC, TSLIG1, COMT, HDGFL3, RNASEH1, ZBED1, TRIM5, SNAPC5, PMEPA1, TP53I3, SZRD1, PIGU, MEPCE, HNRNPD, NCF2, TARBP2, PTRHD1,
KPNB1, PRNP, GSTZ1, SIPA1L1, PLPP4, SHISA5, RBX1, DPEP3, PACSIN3, FIS1, NEK6, PLEKHJ1, C22orf39, MAPKAP1, SPARC, PSMD7, NRSN2, CCNB2, JTB, ARHGEF40, NRAS, CDK4, NME1, UQCR10, SACK1H,
TSR3, POMT1, SPAG5, TSPO, KEAP1, MRPS25, JADE1, MRPS18B, EIF4G2, SMIM10L1, GNPAT, DNLZ, GSDMD, HIRIP3, LAMTOR1, CCNB1, MCM7, ADNP, HNRNPA2B1, MCRIP1, CBX5, NELFCD, SRMS, FKBP9, YBX1,
NDUFS3, SRI, CDCA3, NXT1, NELFE, CALM2, HCFC1R1, STOML2, BIRC7, SYCP2, TPX2, HDAC7, MYBL2, BRK1, PUF60, CLCC1, MSANTD3, DDB2, MFAP2, MRPL49, PHLDA3, PTPN18, TIMCC, SUV39H1, POTEF,
DDX54, PPP1R14B, NPM1, PSMD8, HRCT1, ABLIM1, CDK6, C5orf46, C11orf58, CCDC80, TCP11L1, KRT10, MYEOV, PDGFC, MTG1, UFC1, ARHGAP31, AP2B1, TNNT2, RRM1, ANAPC16, SNX17, XRCC6, DUSP22, DUSP28,
JPT2, IQSEC1, IPO4, TMED1, TIMM13, AURKA, MCM3, MRPL54, DNAJB2, NPLOC4, TCF25, MRPS11, TRA2A, MRPL51, SKA2, TPGS2, ATP5F1E, ANO2, MRPL33, SPG21, ILF3, GPN1, BCLAF1, IDH3B, CCT4,
SF3B3, MRPS16, LYRM4, NDUFB2, PSMC3, TNS3, TUSC1, MISP, ATP5MF, NSD2, ALDH3B1, SSR3, FOXM1, ALPK2, CERS2, MAPK1IP1L, FAM171A1, ZXDB, KCNMA1, PPP1R13L, YDJC, TSEN15, NDUFS2, HSPB8, TNNT1,
EXOSC1, CLIC1, REPIN1, TRIM16, HDHD2, ENO1, DERPC, OXCT1, DUS2, TAX1BP3, C8orf82, MAGEA8, ST20-MTHFS, STARD8, CSTB, CORT, CRTAP, PARP2, APOBEC3B, SOX12, CHD1L, RUNX2, RPS6KA4, COPS9, CNOT1,
ATP5MC2, MBOAT7, MMAB, RAD23A, SRSF3, MINDY4, SLC7A11, WNT11, ZNF827, NFIB, MRPL9, PTPRA, SLC2A1, PDXK, NDST1, NDUFC1, PSAT1, SDC1, STK25, TMPO, CCNA2, CD151, PSMC4, ANAPC15, MPDU1,
FLRT2, EIF6, NAP1L4, GADD45GIP1, RPS27L, ZNF33B, NLRX1, EIF2D, MELK, SYNJ2BP-COX16, RBM39, VOPP1, DYSF, HAPLN1, CHCHD1, NME4, TUBB6, PSORS1C1, POMZP3, ITPA, SRP72, USP21, CTPS1, C6orf15, TGFB2,
LARP1, PDCD5, PEX19, ZC3H7B, GPX8, BID, COA4, PDCD2, BROX, GLYCTK, ARMC6, DNAJB12, RNF7, YWHAE, EXOSC8, GNB1, SERTAD4, DHRS11, SUGCT, SH3BP5, FMC1-LUC7L2, COL1A1, RANBP1, FANCD2, CZIB,
UBE2C, TAGLN2, NUCKS1, HNRNPA3, BABAM1, LRIG3, NTM, CKAP4, CDCA8, MORF4L1, RTN4R, NDUFA9, TACR1, TARDBP, NMT1, SPEG, CRLS1, WDR18, FOXF2, LSM5, L3MBTL2, TRIAP1, MRPL15, CACNB3, SPC24,
ABCB9, MRPS15, MAP3K7CL, GATAD1, TXN2, MGLL, MAGEA3, DHX38, TEF, ECSIT, NCSTN, OCIAD2, TRIP13, LIF, TUBA1C, TREX1, SCO2, SCD, ETV2, MANBAL, TLE5, ANAPC2, BRCA1, ADAMTS12, ANGEL2,
COPRS, FUCA2, PTGFRN, ARID1A, CGB8, VSTM1, MCRS1, NUBP2, WDR13, CENPA, HOXC6, ZNF511, IL31RA, PSMA1, GTF2IRD2B, ERH, SLC19A1, NIPSNAP3A, NPRL3, MED20, ANXA10, HOXC9, LANCL2, DDAH2, KCMF1,
TAF9B, MED24, FEN1, FAM219B, GMEB2, BEX4, AK5, MZT2B, FJX1, NDUFS6, TP53, GSPT1, PPP1R11, MAGEA4, BAZ1B, NUDT16L1, U2AF2, PVR, PCLAF, CGB3, SH2D5, DIS3L, HMGB2, LCTL, AJUBA,
COA7, MAF1, UCK2, CREBBP, UGP2, BMP4, AP2M1, POLDIP2, KAT5, RHOBTB1, DNAJC9, PRC1, INPPL1, ASXL1, TCF12, ANKRD2, CCDC12, MTHFD2, USF2, NCK2, DUSP8, ZFHX3, DNAJC5, DDX56, NBR1,
NUDT2, NHP2, SYTL3, SPPL3, RAB18, PPIF, SPATS2L, DCPS, CAPNS1, TLNRD1, TRMT2A, TIMM10, CUEDC1, KIF20A, LRRC58, METTL1, NACC1, IDE, CISD2, PSMC5, MAP3K6, KRT7, CCT5, CDC42BPA, IQSEC2,
SSR2, COMMD7, CALB2, SRSF10, SSH3, TTC39A, PSMA4, NPPC, MICOS13, SDR39U1, RNASE3, HOXB7, ORAI2, COMMD1, DNAJA1, AVEN, PHIP, CCND1, MYO1E, SHISA9, ANAPC11, C4orf46, HNRNPUL1, UQCRFS1, CNBP,
FKBP3, PTMA, DMKN, VPS28, KCNJ3, EDARADD, POLE2, PEMT, CDYL2, SPTB, MOV10, EID2, EIF2B5, C1QTNF2, SH3GLB1, FOXD1, WTIP, MTA3, NDUFS5, CNN3, DEK, URGCP-MRPS24, DDX51, BAG2, PCNT,
TMEM18, YWHAH, CLOCK, GTSE1, SEMA3B, C8orf58, NAP1L1, MIA3, ERBB2, CENPF, ZBTB5, MESD, RECQL5, SLC25A26, XYLB, NFIX, UGDH, PLAC8, BOLA3, PCIF1, VPS51, TENM2, MMP2, GID8, QSER1,
CTNND1, PRMT2, NUAK1, MRPL46, TNIP1, NREP, ATMIN, GTF2H5, ERG28, RAB27A, SHCBP1, FGF21, PHF10, SLC66A1, CHKB, LMO4, TAF9, CLSTN1, HDLBP, ELAVL1, EPC1, TRIO, FBXW7, CALD1, CDC42,
AKIP1, URM1, NDUFB4, ASPH, PHB2, MAGED4B, STARD13, B4GALT2, COL16A1, BEX3, MAPK1, TFRC, SNX5, NOL12, RCC1L, FGF1, RRP36, MRTO4, GYG1, RPN2, PPIA, ATN1, PTPN23, CFLAR, CYFIP1,
LSM4, ADGRG1, SHROOM1, C1orf174, MARCO, ARAF, ALG2, DERL2, DHRS12, ARHGEF17, ASDURF, CTDSPL, SFXN5, DCTN2, ENSA, KIF1C, MED10, PRR5L, LAMTOR5, ASPSCR1, TRIM21, PCSK7, DPF2, HINT1, KLK6,
MRPL48, CDV3, ARFGAP2, PXDC1, WDR6, EARS2, SDC2, APEX2, FTSJ3, MN1, RPL7L1, CAPZA1, LRRN1, ZBTB47, BCAT1, LRRC41, EIF4G3, MOB3B, QRICH1, DTD2, RAB43, DNPH1, PCED1A, LZIC, CRTC2,
MKI67, PHPT1, CC2D2A, ACOD1, SETD7, MMP23B, NUFIP2, ATRAID, GP6, FAIM, RBM10, RNASE12, DGUOK, DMAC2, RFTN1, TRIM58, GNL3L, HSD17B7, NFYC, LRR1, DBN1, COA6, IL17B, KIF22, XPO1,
PDE1C, PSMG2, EXT2, CTSZ, FARS2, CHD3, TPM4, CHCHD3, GEN1, SH3RF3, UBE2Z, EED, PRR14, RAB14, DRC4, FPGS, ZSCAN29, HAUS2, PRELID1, AFG3L2, WDR33, LY6K, ELP6, MRPL58, IMMT,
RPS6KB2, AP3S2, NOTCH3, LAMA5, RUNX1, GUCD1, SMIM44, ERI3, MAGED1, ATXN3, SOCS1, AIFM2, RHOA, CCDC167, E2F1, SNRPB2, PSMB7

Gene list: CB-87-RB49_10uM
Dose=10uM, MK-0429, Integrin alpha-V/beta-3 antagonist, Integrin alpha-V/beta-5 antagonist targeting ITGAV, ITGB3, ITGB5 (Novartis, 9853559)
Link: https://pubchem.ncbi.nlm.nih.gov/compound/9853559
